Set: CPC006 SKM1 6H-BRD-K49371609-0.09
Species: Homo sapiens
Database: Enrichr library LINCS L1000 Chem Pert
Set type: genes differentially expressed after treatment with a drug or compound
Resource: https://clue.io/

Up-regulated or higher (101):
- EP300 (EP300 lysine acetyltransferase)
- DCAF11 (DDB1 and CUL4 associated factor 11)
- NR3C1 (nuclear receptor subfamily 3 group C member 1)
- DKK3 (dickkopf Wnt signaling pathway inhibitor 3)
- IMPG1 (interphotoreceptor matrix proteoglycan 1)
- QPCT (glutaminyl-peptide cyclotransferase)
- CAPN3 (calpain 3)
- AGPAT5 (1-acylglycerol-3-phosphate O-acyltransferase 5)
- ANKRD12 (ankyrin repeat domain 12)
- CALU (calumenin)
- IDH3A (isocitrate dehydrogenase (NAD(+)) 3 catalytic subunit alpha)
- BRD3OS (BRD3 opposite strand)
- ZNHIT2 (zinc finger HIT-type containing 2)
- PPP1CA (protein phosphatase 1 catalytic subunit alpha)
- SIGLEC8 (sialic acid binding Ig like lectin 8)
- COPZ2 (coat protein complex I subunit zeta 2)
- WFDC8 (WAP four-disulfide core domain 8)
- SFRP1 (secreted frizzled related protein 1)
- HAVCR1 (hepatitis A virus cellular receptor 1)
- ZNF783 (zinc finger protein 783)
- IDUA (alpha-L-iduronidase)
- INPP5D (inositol polyphosphate-5-phosphatase D)
- GPD2 (glycerol-3-phosphate dehydrogenase 2)
- FAM234B (family with sequence similarity 234 member B)
- ANK1 (ankyrin 1)
- HSPG2 (heparan sulfate proteoglycan 2)
- IL17RC (interleukin 17 receptor C)
- IFRD1 (interferon related developmental regulator 1)
- NPRL3 (NPR3 like, GATOR1 complex subunit)
- CLN3 (CLN3 lysosomal/endosomal transmembrane protein, battenin)
- IMPDH1 (inosine monophosphate dehydrogenase 1)
- SULT1E1 (sulfotransferase family 1E member 1)
- KRT19P2 (keratin 19 pseudogene 2)
- ZNHIT6 (zinc finger HIT-type containing 6)
- NRXN2 (neurexin 2)
- DICER1 (dicer 1, ribonuclease III)
- KIF22 (kinesin family member 22)
- WWC2 (WW and C2 domain containing 2)
- GUF1 (GTP binding elongation factor GUF1)
- PEA15 (proliferation and apoptosis adaptor protein 15)
- PMP22 (peripheral myelin protein 22)
- PRR14 (proline rich 14)
- POU3F2 (POU class 3 homeobox 2)
- HUS1 (HUS1 checkpoint clamp component)
- NOX4 (NADPH oxidase 4)
- HUNK (hormonally up-regulated Neu-associated kinase)
- KCND3 (potassium voltage-gated channel subfamily D member 3)
- COPZ1 (coat protein complex I subunit zeta 1)
- ATP2B3 (ATPase plasma membrane Ca2+ transporting 3)
- PRNP (prion protein (Kanno blood group))
- PRAMEF11 (PRAME family member 11)
- CLOCK (clock circadian regulator)
- SYNRG (synergin gamma)
- ITCH (itchy E3 ubiquitin protein ligase)
- P2RY2 (purinergic receptor P2Y2)
- CD81 (CD81 molecule)
- RAC2 (Rac family small GTPase 2)
- CD164 (CD164 molecule)
- ATP6V0A1 (ATPase H+ transporting V0 subunit a1)
- HIC2 (HIC ZBTB transcriptional repressor 2)
- COCH (cochlin)
- BCL7C (BAF chromatin remodeling complex subunit BCL7C)
- ISYNA1 (inositol-3-phosphate synthase 1)
- MLEC (malectin)
- IQSEC3 (IQ motif and Sec7 domain ArfGEF 3)
- PRPF18 (pre-mRNA processing factor 18)
- OGT (O-linked N-acetylglucosamine (GlcNAc) transferase)
- ZNF79 (zinc finger protein 79)
- SPICE1 (spindle and centriole associated protein 1)
- UBAP2L (ubiquitin associated protein 2 like)
- OPRPN (opiorphin prepropeptide)
- IFNGR1 (interferon gamma receptor 1)
- ITPR1 (inositol 1,4,5-trisphosphate receptor type 1)
- JMJD7 (jumonji domain containing 7)
- OR1D2 (olfactory receptor family 1 subfamily D member 2)
- TCP11L1 (t-complex 11 like 1)
- VIPAS39 (VPS33B interacting protein, apical-basolateral polarity regulator, spe-39 homolog)
- DTNA (dystrobrevin alpha)
- TNFAIP8 (TNF alpha induced protein 8)
- DNMT1 (DNA methyltransferase 1)
- KLHL20 (kelch like family member 20)
- FUT9 (fucosyltransferase 9)
- INVS (inversin)
- NPBWR2 (neuropeptides B and W receptor 2)
- TCF3 (transcription factor 3)
- IGHM (immunoglobulin heavy constant mu)
- HTR5A (5-hydroxytryptamine receptor 5A)
- LOX (lysyl oxidase)
- CASKIN2 (CASK interacting protein 2)
- EPS8 (EGFR pathway substrate 8, signaling adaptor)
- CCND2 (cyclin D2)
- NUDT9 (nudix hydrolase 9)
- TEAD3 (TEA domain transcription factor 3)
- RETSAT (retinol saturase)
- RBCK1 (RANBP2-type and C3HC4-type zinc finger containing 1)
- LBR (lamin B receptor)
- MSX1 (msh homeobox 1)
- AFF1 (ALF transcription elongation factor 1)
- ZNHIT3 (zinc finger HIT-type containing 3)
- SEC63 (SEC63 protein translocation regulator)
- PRKX (protein kinase cAMP-dependent X-linked catalytic subunit)

Down-regulated or lower (50):
ADAMTS2, AP3S2, ARHGAP33, ARL6IP4, ASGR2, ATP2A3, ATXN7L1, BABAM2, BMP7, CALM1, CARTPT, CASP6, CCHCR1, CDC42, CENPC, CEP83, CHMP6, COL1A1, CPNE1, CREB3L1, CROCC, CTNND1, CYP2A7, DAG1, DDIT4,
EED, EFCAB14, EML3, ETF1, FGF4, FGFR2, GAPDH, GOSR2, GRB10, HADHB, ICAM3, IFNA2, IGFBP1, IGHM, ITSN1, LHX1, LINC00574, MTERF3, NIPSNAP1, QTGAL, RXYLT1, SEC61A2, SLC25A14, SMIM8, YJU2
